Organism: Homo sapiens
Source: Harmonizome dataset CMAP Signatures of Differentially Expressed Genes for Small Molecules
Set type: small molecule perturbation
Association: gene-small molecule associations by differential expression of gene following small molecule perturbation
Measurement: gene expression by microarray

Increased expression (100):
PCDH7, SH3GL3, HOXA1, BEX1, NR4A2, CA2, POU2F3, TUFT1, ZNF224, CLDN1, RNF24, EDN1, CRISPLD2, CCN2, MERTK, NEDD9, ENOX1, RAI2, WHRN, DDIT4, ABCB9, NHERF1, RAB11FIP1, FGFR2, TAGLN3,
CYP39A1, TRAFD1, PDE4DIP, IL1RAP, PLLP, SIRT4, STON1, GMPR, PDGFRA, ADGRB2, STK17A, LMCD1, DUSP1, CDC42EP3, ASMTL, VWA5A, ADRB2, OR10H1, DENND3, ARG2, BMP2, PELI1, PRKAR2B, RGL1, RGS17,
H1-10, SLC30A1, RND1, NME5, AQP3, EPHA4, EFNA3, DUSP10, MARK4, FYN, GFPT2, ABCG1, ADM, CDKN1A, CPM, PLPPR4, STC1, ABAT, KCNJ2, NEAT1, CLIC3, CCNA1, TUBB2B, BAMBI, NEU1,
MAK, ANGPTL4, DNAAF1, BIRC3, CA5B, KCNH2, PCDH9, RGS4, FABP4, DNAJC12, BMAL1, CORO1A, NMT2, CREB3L1, CTH, ST3GAL5, PLSCR4, TNFRSF8, SERPINI1, NFKBIE, ELF3, PLK2, CFAP69, SYT1, DYRK3

Decreased expression (100):
- TMEM268 (transmembrane protein 268)
- CTDSP1 (CTD small phosphatase 1)
- NME6 (NME/NM23 nucleoside diphosphate kinase 6)
- HOXC10 (homeobox C10)
- DEPDC1 (DEP domain containing 1)
- DNAJC17 (DnaJ heat shock protein family (Hsp40) member C17)
- ADNP (activity dependent neuroprotector homeobox)
- INTS14 (integrator complex subunit 14)
- KIF14 (kinesin family member 14)
- SUV39H1 (SUV39H1 histone lysine methyltransferase)
- DHX35 (DEAH-box helicase 35)
- IL7R (interleukin 7 receptor)
- HDAC7 (histone deacetylase 7)
- RIN2 (Ras and Rab interactor 2)
- MID1IP1 (MID1 interacting protein 1)
- KEAP1 (kelch like ECH associated protein 1)
- ZSCAN31 (zinc finger and SCAN domain containing 31)
- LMNB1 (lamin B1)
- INHBB (inhibin subunit beta B)
- SLC12A8 (solute carrier family 12 member 8)
- EYA4 (EYA transcriptional coactivator and phosphatase 4)
- SH2D4A (SH2 domain containing 4A)
- RPAP1 (RNA polymerase II associated protein 1)
- CDT1 (chromatin licensing and DNA replication factor 1)
- PTPN9 (protein tyrosine phosphatase non-receptor type 9)
- NCBP3 (nuclear cap binding subunit 3)
- ZHX2 (zinc fingers and homeoboxes 2)
- IFIT2 (interferon induced protein with tetratricopeptide repeats 2)
- PAN2 (poly(A) specific ribonuclease subunit PAN2)
- BANP (BTG3 associated nuclear protein)
- PHLDA3 (pleckstrin homology like domain family A member 3)
- CTCF (CCCTC-binding factor)
- CASD1 (CAS1 domain sialic acid O acetyltransferase 1)
- TEDC2 (tubulin epsilon and delta complex 2)
- ZNF787 (zinc finger protein 787)
- ZNF165 (zinc finger protein 165)
- BICRA (BRD4 interacting chromatin remodeling complex associated protein)
- ZNF329 (zinc finger protein 329)
- ZZZ3 (zinc finger ZZ-type containing 3)
- CUL1 (cullin 1)
- ZNF764 (zinc finger protein 764)
- FJX1 (four-jointed box kinase 1)
- HAS2 (hyaluronan synthase 2)
- PCNT (pericentrin)
- FOXA1 (forkhead box A1)
- CYP20A1 (cytochrome P450 family 20 subfamily A member 1)
- MCM9 (minichromosome maintenance 9 homologous recombination repair factor)
- PPAN (peter pan homolog)
- SLITRK5 (SLIT and NTRK like family member 5)
- ZC3H7A (zinc finger CCCH-type containing 7A)
- MDC1 (mediator of DNA damage checkpoint 1)
- VEGFC (vascular endothelial growth factor C)
- TRIM13 (tripartite motif containing 13)
- KLHL3 (kelch like family member 3)
- FAM193A (family with sequence similarity 193 member A)
- SLC29A3 (solute carrier family 29 member 3)
- YJU2 (YJU2 splicing factor homolog)
- DEF6 (DEF6 guanine nucleotide exchange factor)
- HMGA2 (high mobility group AT-hook 2)
- PCDHGB5 (protocadherin gamma subfamily B, 5)
- TLCD3A (TLC domain containing 3A)
- CLCF1 (cardiotrophin like cytokine factor 1)
- SPHK1 (sphingosine kinase 1)
- SRSF4 (serine and arginine rich splicing factor 4)
- GBX2 (gastrulation brain homeobox 2)
- SMAGP (small cell adhesion glycoprotein)
- LIF (LIF interleukin 6 family cytokine)
- GCNT2 (glucosaminyl (N-acetyl) transferase 2 (I blood group))
- CPEB1 (cytoplasmic polyadenylation element binding protein 1)
- PLK1 (polo like kinase 1)
- NHEJ1 (non-homologous end joining factor 1)
- ZNF358 (zinc finger protein 358)
- ARHGAP19 (Rho GTPase activating protein 19)
- KMT5B (lysine methyltransferase 5B)
- GMEB2 (glucocorticoid modulatory element binding protein 2)
- FST (follistatin)
- TGFB1I1 (transforming growth factor beta 1 induced transcript 1)
- AP4M1 (adaptor related protein complex 4 subunit mu 1)
- SCAF8 (SR-related CTD associated factor 8)
- SNRNP35 (small nuclear ribonucleoprotein U11/U12 subunit 35)
- GUCY1A1 (guanylate cyclase 1 soluble subunit alpha 1)
- BCL7A (BAF chromatin remodeling complex subunit BCL7A)
- GABPA (GA binding protein transcription factor subunit alpha)
- ZC3H4 (zinc finger CCCH-type containing 4)
- SMYD5 (SMYD family member 5)
- MEPCE (methylphosphate capping enzyme)
- ZNF692 (zinc finger protein 692)
- GMEB1 (glucocorticoid modulatory element binding protein 1)
- LY6G5C (lymphocyte antigen 6 family member G5C)
- PEF1 (penta-EF-hand domain containing 1)
- INPP5E (inositol polyphosphate-5-phosphatase E)
- ZNF532 (zinc finger protein 532)
- ZFP69B (ZFP69 zinc finger protein B)
- AP5S1 (adaptor related protein complex 5 subunit sigma 1)
- URGCP (upregulator of cell proliferation)
- BCAR3 (BCAR3 adaptor protein, NSP family member)
- LUC7L2 (LUC7 like 2, pre-mRNA splicing factor)
- KAT6B (lysine acetyltransferase 6B)
- IL4R (interleukin 4 receptor)
- CBR3 (carbonyl reductase 3)

Set: trichostatin A-5802
